paromomycin-3017
Homo sapiens, Harmonizome dataset CMAP Signatures of Differentially Expressed Genes for Small Molecules

Set type: small molecule perturbation
Association: gene-small molecule associations by differential expression of gene following small molecule perturbation
Measurement: gene expression by microarray

Increased expression (98):
- INE1 (inactivation escape 1)
- KCNIP2 (potassium voltage-gated channel interacting protein 2)
- GMPR (guanosine monophosphate reductase)
- FARS2 (phenylalanyl-tRNA synthetase 2, mitochondrial)
- ITPR2 (inositol 1,4,5-trisphosphate receptor type 2)
- PROS1 (protein S)
- LAMP1 (lysosome associated membrane protein 1)
- BAIAP2 (BAR/IMD domain containing adaptor protein 2)
- PCDHGA8 (protocadherin gamma subfamily A, 8)
- WWTR1 (WW domain containing transcription regulator 1)
- SSBP2 (single stranded DNA binding protein 2)
- MCAM (melanoma cell adhesion molecule)
- DBNDD1 (dysbindin domain containing 1)
- EGLN3 (egl-9 family hypoxia inducible factor 3)
- DAG1 (dystroglycan 1)
- ADIRF (adipogenesis regulatory factor)
- KIF24 (kinesin family member 24)
- DNAH3 (dynein axonemal heavy chain 3)
- SH3BP1 (SH3 domain binding protein 1)
- SLC10A1 (solute carrier family 10 member 1)
- LIMD2 (LIM domain containing 2)
- NPVF (neuropeptide VF precursor)
- DUSP4 (dual specificity phosphatase 4)
- NTRK2 (neurotrophic receptor tyrosine kinase 2)
- HPSE2 (heparanase 2 (inactive))
- CHMP6 (charged multivesicular body protein 6)
- SVIL (supervillin)
- SNPH (syntaphilin)
- MCTP2 (multiple C2 and transmembrane domain containing 2)
- CMAHP (cytidine monophospho-N-acetylneuraminic acid hydroxylase, pseudogene)
- ZNF528 (zinc finger protein 528)
- SLC12A8 (solute carrier family 12 member 8)
- H2AC18 (H2A clustered histone 18)
- H3C3 (H3 clustered histone 3)
- SGCG (sarcoglycan gamma)
- SSTR4 (somatostatin receptor 4)
- ONECUT2 (one cut homeobox 2)
- CTNNA1 (catenin alpha 1)
- SPOCK3 (SPARC (osteonectin), cwcv and kazal like domains proteoglycan 3)
- NPY4R (neuropeptide Y receptor Y4)
- HAO2 (hydroxyacid oxidase 2)
- SLC5A3 (solute carrier family 5 member 3)
- SCIN (scinderin)
- TP63 (tumor protein p63)
- PRKN (parkin RBR E3 ubiquitin protein ligase)
- APLP2 (amyloid beta precursor like protein 2)
- DUSP7 (dual specificity phosphatase 7)
- PALLD (palladin, cytoskeletal associated protein)
- CPN2 (carboxypeptidase N subunit 2)
- H2BC4 (H2B clustered histone 4)
- PRSS22 (serine protease 22)
- GAL (galanin and GMAP prepropeptide)
- ATP8A1 (ATPase phospholipid transporting 8A1)
- PTPN13 (protein tyrosine phosphatase non-receptor type 13)
- ADAM7 (ADAM metallopeptidase domain 7)
- HOMER2 (homer scaffold protein 2)
- PRAMEF11 (PRAME family member 11)
- MUC4 (mucin 4, cell surface associated)
- LRCH1 (leucine rich repeats and calponin homology domain containing 1)
- B9D1 (B9 domain containing 1)
- AKAP6 (A-kinase anchoring protein 6)
- ABHD6 (abhydrolase domain containing 6, acylglycerol lipase)
- RASGRF1 (Ras protein specific guanine nucleotide releasing factor 1)
- WNT16 (Wnt family member 16)
- SLC39A9 (solute carrier family 39 member 9)
- NPR1 (natriuretic peptide receptor 1)
- RALGAPA1 (Ral GTPase activating protein catalytic subunit alpha 1)
- NBR2 (neighbor of BRCA1 lncRNA 2)
- LMOD1 (leiomodin 1)
- TNFAIP1 (TNF alpha induced protein 1)
- VCX2 (variable charge X-linked 2)
- TLN2 (talin 2)
- CACNB1 (calcium voltage-gated channel auxiliary subunit beta 1)
- MMP16 (matrix metallopeptidase 16)
- TEAD3 (TEA domain transcription factor 3)
- PDGFRA (platelet derived growth factor receptor alpha)
- SRP72 (signal recognition particle 72)
- PVR (PVR cell adhesion molecule)
- FDPS (farnesyl diphosphate synthase)
- SLC6A20 (solute carrier family 6 member 20)
- STAP1 (signal transducing adaptor family member 1)
- POU1F1 (POU class 1 homeobox 1)
- OPCML (opioid binding protein/cell adhesion molecule like)
- RNGTT (RNA guanylyltransferase and 5'-phosphatase)
- HSD3B2 (hydroxy-delta-5-steroid dehydrogenase, 3 beta- and steroid delta-isomerase 2)
- SLC19A1 (solute carrier family 19 member 1)
- DOCK5 (dedicator of cytokinesis 5)
- H4C5 (H4 clustered histone 5)
- IL22 (interleukin 22)
- RARB (retinoic acid receptor beta)
- NRF1 (nuclear respiratory factor 1)
- CCL18 (C-C motif chemokine ligand 18)
- PDIA2 (protein disulfide isomerase family A member 2)
- EXOG (exo/endonuclease G)
- RRAD (RRAD, Ras related glycolysis inhibitor and calcium channel regulator)
- HUWE1 (HECT, UBA and WWE domain containing E3 ubiquitin protein ligase 1)
- CRAT (carnitine O-acetyltransferase)
- HTR1D (5-hydroxytryptamine receptor 1D)

Decreased expression (99):
- ACP6 (acid phosphatase 6, lysophosphatidic)
- ADGRD2 (adhesion G protein-coupled receptor D2)
- ANXA2P3 (annexin A2 pseudogene 3)
- ATAT1 (alpha tubulin acetyltransferase 1)
- BAG4 (BAG cochaperone 4)
- BCAR3 (BCAR3 adaptor protein, NSP family member)
- BTBD8 (BTB domain containing 8)
- C11orf68 (chromosome 11 open reading frame 68)
- C1orf21 (chromosome 1 open reading frame 21)
- C3orf18 (chromosome 3 open reading frame 18)
- C8orf44 (chromosome 8 putative open reading frame 44)
- CCDC85C (coiled-coil domain containing 85C)
- CD3D (CD3 delta subunit of T-cell receptor complex)
- CD70 (CD70 molecule)
- CD79B (CD79b molecule)
- CDHR2 (cadherin related family member 2)
- CDKL1 (cyclin dependent kinase like 1)
- CEP15 (centrosomal protein 15)
- CFAP45 (cilia and flagella associated protein 45)
- CFAP69 (cilia and flagella associated protein 69)
- CISH (cytokine inducible SH2 containing protein)
- CLCN5 (Cl-/H+ antiporter 5)
- CNN1 (calponin 1)
- CNR2 (cannabinoid receptor 2)
- COPG2IT1 (COPG2 imprinted transcript 1)
- CYP2W1 (cytochrome P450 family 2 subfamily W member 1)
- CYP4F8 (cytochrome P450 family 4 subfamily F member 8)
- DGAT1 (diacylglycerol O-acyltransferase 1)
- EHD3 (EH domain containing 3)
- ENTPD5 (ectonucleoside triphosphate diphosphohydrolase 5)
- FAM106A (family with sequence similarity 106 member A)
- FANCC (FA complementation group C)
- FBRS (fibrosin)
- FBXL7 (F-box and leucine rich repeat protein 7)
- FCHO1 (FCH and mu domain containing endocytic adaptor 1)
- GABRA2 (gamma-aminobutyric acid type A receptor subunit alpha2)
- GAREM1 (GRB2 associated regulator of MAPK1 subtype 1)
- H2AC14 (H2A clustered histone 14)
- HCG4 (HLA complex group 4)
- HOXA2 (homeobox A2)
- HOXA6 (homeobox A6)
- HSPB6 (heat shock protein family B (small) member 6)
- IFNA14 (interferon alpha 14)
- IFT54 (intraflagellar transport 54)
- IL37 (interleukin 37)
- IL4R (interleukin 4 receptor)
- JHY (junctional cadherin complex regulator)
- JPH3 (junctophilin 3)
- KIF13B (kinesin family member 13B)
- KRT12 (keratin 12)
- KRT20 (keratin 20)
- KRT81 (keratin 81)
- LEFTY2 (left-right determination factor 2)
- LTBP2 (latent transforming growth factor beta binding protein 2)
- MINAR1 (membrane integral NOTCH2 associated receptor 1)
- MTHFSD (methenyltetrahydrofolate synthetase domain containing)
- MUC6 (mucin 6, oligomeric mucus/gel-forming (gene/pseudogene))
- MYH4 (myosin heavy chain 4)
- NAALAD2 (N-acetylated alpha-linked acidic dipeptidase 2)
- NAG18
- NCS1 (neuronal calcium sensor 1)
- NFE2L3 (NFE2 like bZIP transcription factor 3)
- NINJ2 (ninjurin 2)
- NLGN1 (neuroligin 1)
- NMUR1 (neuromedin U receptor 1)
- NPFFR1 (neuropeptide FF receptor 1)
- PAK1 (p21 (RAC1) activated kinase 1)
- PDK4 (pyruvate dehydrogenase kinase 4)
- PHACTR4 (phosphatase and actin regulator 4)
- PKD2L2 (polycystin 2 like 2, transient receptor potential cation channel)
- PLA2G3 (phospholipase A2 group III)
- PLCB3 (phospholipase C beta 3)
- PLPPR1 (phospholipid phosphatase related 1)
- RAB33A (RAB33A, member RAS oncogene family)
- RAB40A (RAB40A, member RAS oncogene family)
- RBFOX1 (RNA binding fox-1 homolog 1)
- SCN5A (sodium voltage-gated channel alpha subunit 5)
- SFRP5 (secreted frizzled related protein 5)
- SKA1 (spindle and kinetochore associated complex subunit 1)
- SLC5A5 (solute carrier family 5 member 5)
- SLITRK5 (SLIT and NTRK like family member 5)
- SNAI1 (snail family transcriptional repressor 1)
- SPR (sepiapterin reductase)
- SPTLC3 (serine palmitoyltransferase long chain base subunit 3)
- STX1A (syntaxin 1A)
- TEX15 (testis expressed 15, meiosis and synapsis associated)
- THEM6 (thioesterase superfamily member 6)
- TIAM2 (TIAM Rac1 associated GEF 2)
- TMEM140 (transmembrane protein 140)
- TNFSF13 (TNF superfamily member 13)
- TRPV1 (transient receptor potential cation channel subfamily V member 1)
- UNC13A (unc-13 homolog A)
- USP5 (ubiquitin specific peptidase 5)
- VEGFB (vascular endothelial growth factor B)
- VHL (von Hippel-Lindau tumor suppressor)
- VPREB1 (V-set pre-B cell surrogate light chain 1)
- VPS33A (VPS33A core subunit of CORVET and HOPS complexes)
- YPEL1 (yippee like 1)
- ZNF280A (zinc finger protein 280A)
